Organism: Homo sapiens
Source: Enrichr library LINCS L1000 Chem Pert Consensus Sigs
Set type: genes differentially expressed after treatment with a drug or compound
Resource: https://maayanlab.cloud/sigcom-lincs/#/Download

Up-regulated or higher (246):
MVB12B, SRGN, NID1, TIMP1, CNOT4, SLPI, DEGS1, PIAS3, NEFM, FUT1, MSANTD2, TGM2, SERPINA5, SFRP1, TBL1X, PROCR, ACADVL, WNK1, EPHB2, COL6A2, GOLGA8A, GRINA, REX1BD, ADGRF5, RTN2,
FASN, COPS5, NOP56, WDR6, HSPA8, HOXC6, C3, IPO13, NKTR, DST, P4HTM, CCNL2, NPIPA1, USP48, KMT2A, CD320, PMP22, HYOU1, COL3A1, UCP2, TSPAN4, NNMT, ABCC5, SLC20A1, RHCG,
FZD2, EXT1, CDC25B, REXO2, RRBP1, CST1, SDC3, KAT2A, COLEC12, FASTKD5, ZBTB20, UBE3B, SLCO3A1, TIMP3, C2CD5, ASRGL1, RFX5, MGP, PTP4A3, MATN2, COL15A1, PNISR, BTBD3, PAFAH1B1, BCAM,
CILP, DOCK9, COL4A2, BST2, TCF4, AKT1, CLIC5, MEIS1, NOTCH1, ANKRD11, MYLK, KCTD12, TMEM259, ZNF83, EML3, TMEM106C, SCD5, LGALS3BP, COL2A1, ATP13A1, SYNM, CFD, SIDT2, CDKN2A, SPRY1,
MAGEA3, NME3, PTPRE, PNPLA6, RBM25, NUSAP1, AMIGO2, PLCB3, SPRR2B, STIMATE, FBN2, AXL, PPT2, CD58, MGLL, CAP2, MTCL1, UBR4, SLIT2, LRP5, GTSE1, SACM1L, RBM26, NOTCH2NLA, P3H2,
KRT18, ZEB1, PLAAT3, ADCY9, TGFBI, FGL2, TRIB3, HERC1, VASH1, KDM5D, MTCL2, LAMP5, RBM6, SELPLG, RBCK1, PXDN, REPIN1, KIAA0232, NOTCH2, NBEAL2, TNNT1, ARID1A, PLAT, SPRY4, CXCL14,
MMP2, CXCL1, COL6A1, ADA, SCRIB, ZZEF1, C1QA, ZNF586, MAN1A2, NVL, PLPP2, ARID4B, CXCL2, SLC26A2, ELAC2, OSBPL10, COL4A1, SLC4A2, CENPF, IARS2, NXN, DNM1L, MTUS1, RABEP2, HOXB2,
SIX1, TIMM17B, CARM1, DNM1, APBB2, CGA, CFI, MNAT1, PNN, PKN1, SOBP, ERBB3, DLC1, CX3CR1, ACIN1, RGS19, HTRA1, RERE, LAMB1, TBC1D8, HERC2, NR2C1, HMG20B, DDX23, MPPED2,
OPHN1, KMT5B, TACC2, PDLIM5, CTSA, CACNA1D, PIEZO2, CSF2RB, LTBP4, CARD10, HOXC10, EEF1A2, LAMB2, RGS5, KIF14, RFTN1, LRRC8D, ACTN4, PRAME, CUX1, NUP210, LTBP2, CA12, HNRNPR, GNA15,
ELP1, SLC29A1, KPNB1, AGAP1, SPON2, SEC14L1, ATXN7, SMARCC2, GNAS, ALOX15B, PTCH1, CELSR1, DUSP7, RPRD2, ZFHX4, AMOTL2, COL9A3, SOD3, PILRB, MAGEA6, ESR1

Down-regulated or lower (246):
ACE2, ACKR3, ADD3, ADH1C, ADM, ADPRM, AK4, AKIRIN1, ALDH3B2, ALDH6A1, ALDOA, AQP9, ARG1, ARMCX2, ARPC5, ASCL1, ATF3, B4GALT4, BAALC, BEX4, BHLHE41, BTG3, CA2, CACNA1A, CAMK2N1,
CAPRIN1, CAST, CCK, CCL4, CCNB1IP1, CD52, CD59, CD83, CD99, CDC14B, CDC37L1, CDH1, CDH3, CDK14, CDKN1A, CEACAM6, CHEK1, CHEK2, CIB1, CLCN3, CLDN8, COMMD10, CRABP1, CREM, CRIP2,
CRYL1, CSTB, CTSS, CXADR, CXCL8, CYCS, CYP1B1, CYP4B1, DAZAP2, DDIT4, DIO1, DKK1, DOK5, DRC9, DUSP2, E2F2, ECM1, EDNRB, EGR2, EHD4, EHF, ELF1, EMP1, EPCAM, EPHA4,
ERAP2, ESRP1, ETNPPL, F2RL1, FABP1, FABP7, FAM171A1, FAR2, FBXL12, FCN1, FEZ1, FGFR3, FKBP14, FOLR1, FOSL2, FTH1, GADD45B, GALNT1, GALNT12, GALNT3, GCA, GCHFR, GLUD1, GOLGA7, GPM6B,
GRB7, GSTZ1, HAT1, HLF, HNMT, HOPX, HPRT1, HSD17B2, ID4, IFI16, IL13RA2, IL1RN, INPP5F, ISG15, ITK, JOSD1, KCNJ16, KLF2, KLF6, KRAS, KRT19, LAP3, LEFTY1, LMBRD1, LMO4,
LTF, LY75, LY96, LYN, LYPLA1, MAFF, MAGT1, MAMLD1, MAN1A1, MAP1LC3B, MAPKAPK5, MARCKS, MCTP1, MLF1, MS4A1, MSH2, MSMO1, NAMPT, NAP1L3, NCOA4, NEBL, NMT2, NPC2, NQO1, NT5E,
NUDT21, NUP58, P4HA1, PADI2, PDE4B, PDK1, PDLIM4, PEA15, PEX11A, PFKL, PGAP3, PHACTR1, PJA2, PLAUR, PLGRKT, PLP1, PLTP, PPOX, PPP1R3C, PRKACB, PRKCH, PRKD3, PRSS16, PSPH, PTP4A1,
PTX3, RAB20, RAB27A, RAD23B, RBM3, RBM47, REEP5, RFC2, RGS20, RHOB, RHOC, RIOK3, RLN2, RMND1, RPS5, RSL1D1, S100A10, S100A14, SAP18, SCG2, SDC4, SERPINB2, SIDT1, SKAP2, SKP1,
SLC1A1, SLC26A3, SLC2A3, SLC39A4, SLC4A4, SMPDL3A, SORD, SPATS2L, SPINT2, SPP1, SSBP2, STAM2, STEAP1, STX7, TACSTD2, TAGLN2, TBXA2R, TCEAL2, TCEAL9, TF, THBS1, TMEM38B, TMEM47, TMOD3, TOX3,
TRAF4, TRAPPC3, TSPAN31, TSPAN8, TSPYL5, TUBA4A, TUBB2A, TUFT1, TXNIP, TYRP1, UAP1, UBE2E3, UCHL1, UFM1, USP14, YIPF5, YWHAH, YWHAZ, ZFP36L2, ZNF267, ZNF274

Set: Cyanocobalamin
